Organism: Homo sapiens
Source: Harmonizome dataset Tahoe Therapeutics Tahoe 100M Perturbation Atlas
Set type: drug perturbation
Association: gene-drug perturbation associations by differential expression of gene following drug perturbation
Measurement: gene expression by RNA-seq

Increased expression (100):
TENM1 ARHGAP26 HNRNPA2B1 TOP2A TRIO PDE4D SINHCAF NAMPT SASH1 SPTBN1 NDRG1 NALF1 TPM3 FAT1 GRIK1 HSP90AA1 MYH9 EEF2 LPP TXNRD1 PABPC1 HSP90AB1 CHGB RALGAPA2 CTNNA1
PSD3 HDAC9 ENO1 HUWE1 PRKDC PITPNC1 CKAP5 NFKBIZ TMSB4X PDIA6 NCKAP5 DNAH5 ATP8B1 CENPF PCCA SPIDR HSPA9 DNAJC5 DST ELL2 PAICS NUP58 GPC6 NPM1 XPO1
FTH1 JAZF1 FMN1 NT5C3A DENND1A PEG10 FAM13A EEF1A1 SNRNP200 RAPGEF5 IRS2 NBAS HMGB3 CADM1 HSPA8 MACF1 YWHAQ P4HB HSPD1 TPK1 UVRAG TACC2 KCND2 CCNL1 APP
ARHGAP24 FHIT RERE POLR2A HNRNPA1 PLEKHA1 ACACA SCARB2 SET AFDN EIF4G2 SLC7A5 SF3B1 JAM3 STXBP5 POTEF DOCK5 LIFR F2RL3 PTPN12 APBB2 GRAMD4 TSPYL2 SFPQ EIF4A1

Decreased expression (100):
- SNAP25 (synaptosome associated protein 25)
- SMOC1 (SPARC related modular calcium binding 1)
- PTMA (prothymosin alpha)
- CNKSR3 (CNKSR family member 3)
- INHBA (inhibin subunit beta A)
- GAPDH (glyceraldehyde-3-phosphate dehydrogenase)
- HSPA5 (heat shock protein family A (Hsp70) member 5)
- MYCBP2 (MYC binding protein 2)
- HSP90B1 (heat shock protein 90 beta family member 1)
- MT2A (metallothionein 2A)
- IGFBP2 (insulin like growth factor binding protein 2)
- IGFBP5 (insulin like growth factor binding protein 5)
- FNDC3A (fibronectin type III domain containing 3A)
- SIK2 (salt inducible kinase 2)
- ACTG1 (actin gamma 1)
- FTL (ferritin light chain)
- EGR1 (early growth response 1)
- IFI6 (interferon alpha inducible protein 6)
- SGIP1 (SH3GL interacting endocytic adaptor 1)
- S100A9 (S100 calcium binding protein A9)
- EIF1 (eukaryotic translation initiation factor 1)
- RPS21 (ribosomal protein S21)
- NR3C1 (nuclear receptor subfamily 3 group C member 1)
- RPL26 (ribosomal protein L26)
- SMYD3 (SET and MYND domain containing 3)
- RPL31 (ribosomal protein L31)
- MAP7 (microtubule associated protein 7)
- COL22A1 (collagen type XXII alpha 1 chain)
- RPL37A (ribosomal protein L37a)
- TAX1BP1 (Tax1 binding protein 1)
- RPLP1 (ribosomal protein lateral stalk subunit P1)
- ST18 (ST18 C2H2C-type zinc finger transcription factor)
- RPS6 (ribosomal protein S6)
- RPL23 (ribosomal protein L23)
- BCL2 (BCL2 apoptosis regulator)
- CACNA2D1 (calcium voltage-gated channel auxiliary subunit alpha2delta 1)
- GDAP1 (ganglioside induced differentiation associated protein 1)
- RPS16 (ribosomal protein S16)
- RPS19 (ribosomal protein S19)
- VMP1 (vacuole membrane protein 1)
- ESRRG (estrogen related receptor gamma)
- TENT5A (terminal nucleotidyltransferase 5A)
- ZSWIM5 (zinc finger SWIM-type containing 5)
- ISG15 (ISG15 ubiquitin like modifier)
- TMSB10 (thymosin beta 10)
- GOLGB1 (golgin B1)
- NIPBL (NIPBL cohesin loading factor)
- RPS29 (ribosomal protein S29)
- CRK (CRK proto-oncogene, adaptor protein)
- VPS45 (vacuolar protein sorting 45 homolog)
- RPS23 (ribosomal protein S23)
- RPS8 (ribosomal protein S8)
- CPE (carboxypeptidase E)
- SOX4 (SRY-box transcription factor 4)
- RAB2A (RAB2A, member RAS oncogene family)
- HOMER1 (homer scaffold protein 1)
- RPL35A (ribosomal protein L35a)
- ZFHX3 (zinc finger homeobox 3)
- PALLD (palladin, cytoskeletal associated protein)
- WSB1 (WD repeat and SOCS box containing 1)
- PPFIA1 (PPFI scaffold protein A1)
- CDK13 (cyclin dependent kinase 13)
- RPL37 (ribosomal protein L37)
- SP100 (SP100 nuclear body protein)
- NR4A1 (nuclear receptor subfamily 4 group A member 1)
- RPL34 (ribosomal protein L34)
- RPL38 (ribosomal protein L38)
- EIF2AK2 (eukaryotic translation initiation factor 2 alpha kinase 2)
- RPS27 (ribosomal protein S27)
- KCNE4 (potassium voltage-gated channel subfamily E regulatory subunit 4)
- PARP14 (poly(ADP-ribose) polymerase family member 14)
- STAT1 (signal transducer and activator of transcription 1)
- CHRM5 (cholinergic receptor muscarinic 5)
- NRG1 (neuregulin 1)
- RIT2 (Ras like without CAAX 2)
- TMEM165 (transmembrane protein 165)
- HM13 (histocompatibility minor 13)
- RPS27A (ribosomal protein S27a)
- SETX (senataxin)
- RPL32 (ribosomal protein L32)
- ARIH1 (ariadne RBR E3 ubiquitin protein ligase 1)
- GCC2 (GRIP and coiled-coil domain containing 2)
- ADGRL2 (adhesion G protein-coupled receptor L2)
- IRF2BP2 (interferon regulatory factor 2 binding protein 2)
- GON4L (gon-4 like)
- GNG4 (G protein subunit gamma 4)
- RPS5 (ribosomal protein S5)
- CEP350 (centrosomal protein 350)
- RABGAP1 (RAB GTPase activating protein 1)
- GPATCH8 (G-patch domain containing 8)
- FBXO34 (F-box protein 34)
- UBE2D2 (ubiquitin conjugating enzyme E2 D2)
- RNF19A (ring finger protein 19A, RBR E3 ubiquitin protein ligase)
- RPL35 (ribosomal protein L35)
- PPP4R3B (protein phosphatase 4 regulatory subunit 3B)
- RPS25 (ribosomal protein S25)
- AOPEP (aminopeptidase O (putative))
- KCNMB3 (potassium calcium-activated channel subfamily M regulatory beta subunit 3)
- KCTD8 (potassium channel tetramerization domain containing 8)
- SLC36A4 (solute carrier family 36 member 4)

Gene list: Rucaparib (phosphate)_SHP-77
Rucaparib (phosphate) perturbation in SHP-77 cell line (Tahoe Therapeutics)
